Gene list: CITCO HepaRG GSE71446
Species: Homo sapiens
Database: Enrichr library RNA-Seq Disease Gene and Drug Signatures from GEO
Study: GSE71446
Set type: genes differentially expressed between conditions of a GEO RNA-seq study
Resource: http://www.ncbi.nlm.nih.gov/geo/

Up-regulated or higher (497):
ABCA2, ABCB6, ABCC2, ABCC3, ABLIM3, AC010970, ACAA1, ACADVL, ACO2, ACSL1, ACSL4, ACSL5, ACTB, ACTG1, ACTN4, ACY1, AGRN, AGT, AHCY, AHCYL1, AHNAK, AHNAK2, AK4, AKR1A1, AKR1B10,
AKR1C1, AKR1C2, AKR1C3, AKR7A3, AL135787, ALDH1A1, ALDH1B1, ALDH1L1, ALDH2, ALDH3A1, ALDH3A2, ALDH4A1, ALDOA, AMBP, ANPEP, ANXA2, ANXA6, AOX1, APLP2, APOA1, APOB, APOE, APP, ARF1, ASPH,
ASS1, ATP1A1, ATP2A2, ATP5F1A, ATP5F1B, BHMT2, BLTP2, BLVRB, BSG, BTF3, C1R, C1S, C3, C4A, C4B, CALM1, CALR, CANX, CAT, CBR1, CCT3, CCT6A, CCT7, CD151, CD46,
CD63, CDKN1A, CEBPB, CES1, CES2, CFL1, CHCHD2, CHPF, CLTC, CLU, CLUH, CMBL, COL18A1, COX4I1, COX7C, COX8A, COXFA4, CPD, CPN2, CPT1A, CREG1, CRTAP, CST3, CTNNA1, CTNNB1,
CTSA, CTSB, CTSD, CXCL13, CYB5A, CYB5R3, CYC1, CYP2A6, CYP2B6, CYP2B7P, CYP2C19, CYP2C8, CYP2C9, CYP3A4, CYP3A5, CYP3A7, CYP4F11, CYP4F3, DDC, DDOST, DDT, DDX5, DHCR24, DHCR7, DYNC1H1,
ECH1, ECHDC3, ECHS1, EEF1A1, EEF1B2, EEF1D, EEF1G, EEF2, EHHADH, EIF3A, EIF3B, EIF3C, EIF3L, EIF4A1, EIF4B, EIF4EBP2, EIF4G1, EIF4G2, EIF5A, ENO1, ENTPD5, EPHX1, EPS8L2, ETFB, ETNK2,
FADS1, FAH, FAM120A, FASN, FAT1, FGA, FGL1, FN1, FTH1, FTL, G6PD, GANAB, GAPDH, GBE1, GCLC, GCLM, GHITM, GLUL, GNAS, GNS, GPC1, GPI, GPX1, GPX2, GPX3,
GPX4, GRINA, GRN, GSN, GSR, GSTA1, GSTA2, GSTO1, GUK1, HABP2, HADHA, HADHB, HDGF, HDLBP, HECTD1, HGD, HIPK2, HLA-A, HLA-B, HLA-C, HMGN2, HNF4A, HNRNPA1, HNRNPA2B1, HNRNPK,
HNRNPU, HP, HPD, HPX, HSD17B4, HSD17B6, HSP90AA1, HSP90AB1, HSP90B1, HSPA1A, HSPA1B, HSPA5, HSPA8, HSPA9, HSPB1, HSPD1, HSPG2, HTATIP2, HUWE1, HYOU1, IARS1, IARS2, IDH1, IGF2R, IGFBP2,
IGFBP4, ILF3, INF2, INTS1, ITGA3, ITIH4, ITM2B, KDELR1, KIF1C, KLF13, KPNB1, KRT18, KRT19, KRT8, LAMA5, LAMB1, LAMB2, LGALS3BP, LMNA, LRP1, LRPPRC, LRRC59, LY6E, MAOA, MAP2,
MAT1A, MAT2A, MCFD2, MDH2, MDM2, MGAT4B, MGST1, MIF, MKI67, MLEC, MLXIPL, MME, MT-ATP6, MT-CO2, MT-CO3, MT-CYB, MT-ND1, MT-ND2, MT-ND3, MT-ND4, MT-ND4L, MT-ND5, MTATP6P1, MTRNR2L1, MTRNR2L12,
MTRNR2L8, MYH9, NAMPT, NDUFV1, NFIC, NHERF1, NHERF2, NIPSNAP1, NME2, NNMT, NONO, NPM1, NUCB1, NUCLEOLIN, OAZ1, ODC1, ORM1, ORM2, OSGIN1, P4HB, PABPC1, PABPC4, PALLD, PAPSS2, PCBP1,
PCYT2, PDIA3, PDIA4, PDIA6, PEBP1, PFN1, PGAM1, PGD, PHB1, PKM, PLEC, PLXNB2, POLDIP2, POR, PPDPF, PPIA, PPIB, PRDX1, PRDX2, PRDX6, PRKCSH, PRKDC, PRPF8, PRRC2A, PSAP,
PSMA7, PSMD2, PTBP1, PTGES3, PTGR1, PTMA, PTPRF, PTPRU, QARS, RACK1, RARRES2, RBP4, RCN1, REPIN1, RPL10, RPL10A, RPL11, RPL12, RPL13, RPL13A, RPL14, RPL15, RPL17, RPL18, RPL18A,
RPL19, RPL21, RPL23, RPL23A, RPL23AP42, RPL26, RPL27, RPL27A, RPL28, RPL29, RPL3, RPL30, RPL31, RPL32, RPL35, RPL36A, RPL37, RPL37A, RPL39, RPL4, RPL41, RPL5, RPL6, RPL7, RPL7A,
RPL8, RPL9P8, RPLP0, RPLP1, RPLP2, RPN1, RPN2, RPS10, RPS11, RPS12, RPS13, RPS14, RPS15, RPS15A, RPS16, RPS17, RPS18, RPS19, RPS2, RPS20, RPS21, RPS23, RPS24, RPS25, RPS27,
RPS27A, RPS3, RPS3A, RPS4X, RPS5, RPS6, RPS7, RPS8, RPS9, RPSA, RRBP1, SAA1, SACK1H, SCARB1, SCCPDH, SDC1, SDF4, SDHA, SEC16B, SEC61A1, SEL1L3, SERBP1, SERP1, SERPINA1, SERPINA3,
SERPINC1, SHC1, SIGMAR1, SLC25A1, SLC25A3, SLC25A39, SLC25A5, SLC25A6, SLC39A7, SLC47A1, SLC4A2, SLC67A1, SND1, SOD1, SPTAN1, SPTBN1, SQSTM1, SRRM2, SRXN1, STARD7, STEAP3, STOM, SULF2, SULT2A1, SURF4,
TALDO1, TFRC, TGFBR2, TGM2, TKT, TLE5, TLN1, TMBIM6, TMED2, TMEM97, TMSB10, TMT1B, TNRC18, TNS3, TPT1, TRIM16, TRIM16L, TSC22D3, TSKU, TST, TTR, TUBA1B, TUBA1C, TUBB, TUBB4B,
TUFM, TXN, TXNDC5, TXNRD1, UBA1, UBA52, UBB, UBC, UGDH, UGT1A1, UGT1A6, UGT1A9, UGT2B15, UGT2B4, UQCRC1, VCP, VDAC1, VSTM2L, VTN, XBP1, XRCC5, YBX1

Down-regulated or lower (498):
ANG, ALDH8A1, INHBB, PLIN2, PAG1, DIP2C, PLOD2, ARHGAP5, PLCG2, SBF2, MRPS35, ZNF226, CERT1, CRCP, BAAT, DNAI4, PTK2B, PEG10, BNIP3, NPY6RP, P4HA1, HIGD1A, ZNF264, PPEF2, ID2,
PTGFR, SGK1, CFHR3, LDLRAD4, CCDC50, OAZ2, NET1, LGI4, KLHL24, LOC102724594, HERC2P9, EGLN1, PPP1R3B, ADSS1, PON3, ZC3H14, ABCC6P1, SLC41A2, CYLD, RP11-903H12, DDX60, PFKFB1, AP003419, PROX1, CDK19,
NEB, MATN2, SERPINA7, ZNFX1, FEM1C, SLC30A1, ZBTB45P1, AMPH, OAS2, CTSO, RHEBP2, ZIC4, CAV2, RND3, ZBTB14, FAM76B, SMG1P3, NBPF13P, ARL17A, CDK11B, RP11-404G16, SLC38A4, GBP3, ABCC11, DIO2,
TMEM63A, SLC30A4, PLCXD1, ZMYM6, MBNL1, FAM162A, INSIG1, JAZF1, ZC3H12C, FAM153B, ZNF555, TMEM45A, LIPG, PIGK, GPHRA, ABHD2, RP11-343C2, GADD45B, TFR2, CHMP2B, SERPINA5, AC027682, SRCAP, RCOR3, KIAA1191,
CHIC1, SARDH, SCGN, EIF3CL, HIF1A, ARLN, RESF1, ADM, CCDC9B, AQP7, CA9, ANK3, ABCG5, ERLIN1, BTG1, TMEM123, PPP4R3B, RTRAF, RNF19A, AASS, MACROD2, LDHA, B3GNT5, IFI27, PYURF,
PRKAB2, PFKFB4, STC1, THRSP, CHD1, SAA2-SAA4, MBNL3, SLC2A2, SALL1, WASH2P, CRYBG3, PAPLN, ZNRD2, TNFAIP8, ABCA8, TAF3, PPP1R3C, HMGN3, TDRD7, ST3GAL1, EEA1, AFF1, MTRNR2L4, INSIG2, CGGBP1,
TPM1, ZNF3, ZKSCAN1, ANKRD1, DGAT2, PPP6C, ADIPOR2, LMBR1L, LYPLA1, TXNIP, GC, AHSG, CTAGE4, LPIN1, MICU3, PTGER4, NUB1, EGLN3, GTF2IP4, APOL6, KCTD1, WDR72, F5, SLC6A1, DST,
ADH1A, ADH1C, PLSCR1, PLPP3, SETDB1, KCNJ16, AASDH, TRPM7, GCC2, SPIN1, GRAMD1C, PLA2G2A, IGF2BP2, MPZL2, FGB, DNAH1, ERO1A, CCSAP, SPOPL, PPP2R1B, FNIP2, TNFRSF21, PCK1, KDM3A, HLA-DRB1,
PRKCE, KLF6, PPP1CB, COMMD3-BMI1, MYLIP, NOPCHAP1, ABCB4, MEP1B, TNFSF10, LEAP2, CTD-2192J16, GBP1, PLAG1, NRSN1, PRPS2, DPP4, ZNF227, TDO2, PEX13, GLIPR1, TNFSF14, TCF7L2, ITPRID2, CAV1, SC5D,
KMO, CFHR4, TSTD2, RBMS1, SAA4, ARHGAP28, PLAC8, TCAF1, TRAPPC2, NLGN1, H1-0, POSTN, RPL17-C18orf32, MT1X, INPP4B, ZNF8, GTF2IRD2, CP, IFIT2, RP11-1035H13, NCOA4, RASSF3, MT2A, SOD2, SYNJ2BP,
FDPS, RYBP, C1orf226, CCDC198, UGP2, FMO5, ITGA8, SERPINA4, OLFML3, TMEM106B, ETV1, TNS1, LIG3, DPT, SS18L1, CYP4A11, EXOC5, ATP2B2, SLC6A8, BMPR2, FGF14, CNOT6, IFT57, CREB5, BIRC2,
MCTP1, SAT1, TGFBR1, H2AC18, SFXN3, MXI1, ACSS2, AUTS2, DRC9, SRRM1, SATB1, TSNAX, KNG1, HMGCR, CGNL1, TSHZ2, ZNF445, FRAS1, RP11-561B11, FRAT1, CLGN, SLC7A2, CSRP2, EPHX2, FABP1,
IDI1, AC002398, GAGE12E, PHF20, AFTPH, BHLHE40, CCNG2, PLA1A, XPNPEP3, MTRNR2L11, ABCC6, C6, ITGA5, TENM1, IGSF23, PSMC1P1, SNTB2, HPGD, SAA2, CDH19, DENND4C, BRAF, ZNF189, DBT, WSB1,
PHLDA1, BLOC1S5-TXNDC5, ETS2, STAC2, RPE, TCEAL8, ZNF292, RP11-468E2, SNAP23, PIK3C2G, ANGPTL8, LRCH3, ROS1, ANGPTL3, BIRC3, CIDEB, IRF6, YEATS2, SH3PXD2A, SGCB, ACSF2, CCBE1, KLKB1, DCDC2, MASP1,
CFB, CLIC2, ANKRD46, RSF1, SAMD9L, HMGCS2, RBM27, PAQR5, ABAT, GMNC, IRF9, SMN2, CFAP36, DYNC1I2, CYP2E1, MT-ND6, SPTSSA, TMEM265, GPAM, PIAS2, EXD2, ZXDB, APOL1, TMT1A, RBM41,
MT-ATP8, AMY2B, C1orf21, CD2AP, FBXO17, VEGFA, NRXN3, CES3, SAMTOR, TENT5A, CLCN5, SLC10A1, FAM13A, TMED7-TICAM2, DIAPH2, CLEC3B, ST6GAL1, ADH1B, ZNF160, AZGP1, RORA, WDR26, ZNF615, SDCBP, CLDN1,
ALDOB, MSMO1, CA5B, WASHC4, A2M, NOS1AP, ITGA1, CRYZ, RP11-196G11, ARHGEF26, NIPSNAP3A, PVR, BBS10, DAAM1, COL3A1, ZFAND6, GNMT, LSM12P1, OAS1, NBL1, ATP1B1, PNPLA3, FBXL20, ZNF260, TM4SF4,
TGFA, GULP1, PHC3, SETBP1, DLC1, AFM, CDK17, GLCE, CDK2AP1, SCP2, ZNF395, INHBE, CYP4F2, RO60, SERPINE1, TCEAL4, SOCS4, AC084219, MT1E, SIPA1L2, CBR4, NAP1L1, H2AC6, PLCXD3, CELF1,
CPS1, MAP7D2, MIER1, C3orf62, TRMT9B, ZNF300, IGFBP3, CXCL10, NDRG1, ZNF546, APOH, SCD, ZDHHC21, FCF1, AK7, TNFAIP3, PDK1, SYT7, HSD3B1, PHYKPL, TNIK, RP11-407N17, ADH4, AKAP12, G6PC1,
PRKCA, IGFBP1, CYP7A1, DMGDH, BNIP3L, NSFP1, TF, SLC39A14, C4B, TIPARP, FAM47E-STBD1, GHR, MEF2A, HAO2, PDCD4, GFRA1, RNF128, RGPD5, FREM2, ZMYND8, CPED1, NDUFB5, SMAD3
